# Consequences Splice Myelodysplastic Syndromes GSE128429 3

Organism: Homo sapiens
Source: Enrichr library RNAseq Automatic GEO Signatures Human
Set type: genes differentially expressed between conditions of a GEO RNA-seq study

Up-regulated or higher (250):
CASS4 MOCS3 FBXW4 PLCXD2 TMEM140 STX16-NPEPL1 NAT1 TACO1 ETV1 H2AC19 CTC-756D1.1 RP11-727A23.1 ZNF18 RBM11 ZNF845 CHPF AC005077.14 CDC37L1 JUP RHEBL1 MCC RP11-420K14.3 ANKRD49 USP19 AKAP9
SP4 IFIT5 YES1 ZNF80 TBC1D17 ASS1P12 ZNF197 NEDD8-MDP1 TSSK4 ZNF426 FOXO4 CFAP58 AC000367.1 SIAH2 UQCC4 FDXACB1 ZNF304 ZNF689 SAMD9 GPANK1 HERC5 BAG6 PLXNA1 TPM2 CFAP70
RP11-159D12.5 LRP2BP WBP2 KLHL12 FSBP ADAM12 BLOC1S4 MED9 B3GALT1 ZNF701 MBD1 TMC5 ISG15 ANKRD20A5P ZNF627 MARCHF2 RNF14 TRIP12 TMEM198 C6orf120 C1QTNF6 MARF1 ZBTB9 COX6B1P5 ADIPOR1
WFDC3 ZNF107 TMEM158 RBBP4P2 ZBTB6 RGS13 APOL6 SRRD SCGB3A2 ZNF816 RP11-737O24.3 CLASP1 ZNF337 LAX1 RFPL4A COG1 ALG1L13P RP11-762H8.2 SDAD1P1 JOSD1 HHLA1 SACK1A THAP9 METTL22 RP11-497H16.5
RP11-259G18.1 BNC2 ZKSCAN5 CLN8 ZNF808 KIF5C RP11-420K14.6 MATN1 CHMP5 RIC8A USP34 PEX12 DNMT3A PRDM4 MAP3K12 ASNSD1 KLC4 IFIT1 MIA3 RP11-449H3.3 PIANP CYP4F30P EIF1AXP1 RRAS2 PIGG
XXBAC-BPG248L24.12 DHX58 PRR34 AMZ2P1 STK16 RTP4 CNIH3 CELP TRIM39 SELENOK CMYA5 HSPA13 PTPN4 CHRM5 CAPN12 POU6F1 GPX3 C6orf62 ARFIP2 GPAM STK17A ZBTB49 KLHL28 MRPL10 DORIP1
RPL23AP42 CHN1 KRT73 NSUN3 ZNF776 TAGLN GFUS IFIH1 ISG20 OASL KRT79 MYO18B MCF2 GCC1 TGS1 TEX14 CCDC174 HNRNPA3P6 PIK3R1 RGS9 CREB5 MYO5B MKLN1 MAS1 INHBC
SGIP1 DYDC2 ABCC13 TNKS RPS3AP5 TRPS1 ZNF563 AC104389.1 THAP7 OTOF GABARAPL1 TNNC1 RP11-298I3.5 H4C8 GDF9 IFI27 IFIT3 VCPIP1 PI16 GTF2IP13 KIAA2012 ZNF548 NOL6 TRAPPC2B RAMACL
ZNF142 BNIP3P11 ZNF844 MUL1 C20orf204 ARRDC4 ZFYVE9 SPATA13 AASDHPPT ZNF606 CASZ1 MRPL49 MBOAT4 CRB2 HARS2 AMZ2 ERCC5 CBX3P2 ANKRA2 ST3GAL1 PELI1 ZNF446 ZNF543 IL33R PAGE2
NAP1L5 MAN2A2 KHNYN PGF RPUSD2 ATOSA ASH1L DNAJB2 IFI44 MCM3AP PRPF8 ADGRV1 PPP1R10 PLCL1 SACK1E IGSF5 ZNF213 RP11-308D16.2 ANKRD37 CCR3 ADAT1 ZNF547 AL136097.1 NAIF1 ZNF699

Down-regulated or lower (250):
CTD-2116N17.1, PKP2, PPT1, IGLV2-18, CLYBL, AC136616.2, MIF, AP1S2, TDRD5, IGHM, DRC8, IGKV5-2, HYAL3, ARID3A, TRIM36, SMARCB1, SLC39A3, GAS2L1, IGLV1-51, TMEM141, TMPPE, FAM111B, IGHV1-69, CLNS1A, CNRIP1,
DCAKD, IGKV3-20, HLA-DRB3, ST6GAL2, PARVB, RP11-361C13.1, IGKV2D-24, ANXA2, KRTAP5-9, TBC1D12, ZNF385D, UGGT2, CYP2S1, NAALADL1, GOT2, IGHV1-2, IGHV3-74, SAE1, CH17-224D4.1, SANBR, KIF28P, KCTD12, GPR27, STPG3, DEFA1B,
ELANE, IGKV2D-30, SHE, ST14, IGHV4-39, PID1, FAM219B, LGALS1, ACRBP, FUCA2, PXK, MCRIP2, IGHV3-15, BCL2L2, IGHV3-7, IGLV6-57, PTBP1, SLC25A29, RP11-903H12.5, IGHJ5, PDE3A, DOC2A, SLC46A2, GPBAR1, CST7,
PRRT4, IQGAP3, IGLV4-69, TBC1D2, CEMP1, IGKV3-15, ZNF205, CD302, PRKD1, PAX9, IGHV1-18, IGHJ3, STT3B, PLD4, IGLV2-8, SCNN1B, CPVL, RP11-1166P10.8, ANG, SLC2A5, MOV10L1, CCZ1B, RP11-777B9.5, IGHV3-11, CGAS,
CLMN, MILR1, IGLV5-45, IGHV3-23, IGHV3-66, FLVCR2, CTD-2192J16.22, COLGALT1, SPN, ASCL2, HAUS4, OLFM4, IGLV2-11, IGKV2-40, TRHDE, NRN1, IGHG3, CEBPZOS, IGHV3-21, IGHV3-47, MPEG1, IGLJ2, ICAM5, IGKV1-5, CEBPA,
IGLC1, SPTSSA, NGLY1, CD4, IGLV2-14, NETO2, ABRACL, FXYD6, IGHGP, ADA2, CLEC10A, BEX1, CADM4, C1QTNF4, GM2A, CD14, HLA-DMA, TPP1, GPT, ZMYND12, PGM5, TRIM6, UAP1L1, IGKV2D-29, SETD3,
SLC25A5, ZNF385A, CLEC1B, TDRD6, IGHV1OR15-4, SERPINB8, FKBP1A, PLA2G7, MLC1, IGLL5, IGLV1-47, BP-21201H5.1, NIBAN2, SLC25A21, HAAO, GAD1, RP11-977G19.10, CRYL1, NOD2, NPR3, IGHV5-51, LHPP, P4HB, MIR1199, BUB1B,
HEXB, AK4, IGHV1-46, SV2A, AC233755.1, CALR, IGFBP7, IGHV3-49, CH17-212P11.4, TM6SF1, CRIP3, IGHV2-5, IGLV10-54, FBP1, SPARC, MPG, SLITRK4, PAPSS1, PALM2AKAP2, ARHGAP39, KCNK13, IL31RA, TMEM38A, ITPKA, IGLV2-23,
OAF, KBTBD11, AC004057.1, IGLV1-40, CPT1A, MPO, TOR4A, HTATSF1P2, CTSC, CTSA, NRM, P2RX1, LPO, DEFA8P, TRH, IGKV6-21, IGHV6-1, IGLV3-25, MOGS, ASGR2, CDCA7, IGHV7-81, IGKV1D-16, IGLC2, PDE6H,
NIPSNAP3A, IGHJ4, CRIP1, IGLV1-44, DAQB-143M3.10, SLC35F2, VSIG2, TRAPPC6A, IGHV3-53, SMS, PLD3, IGHV3-71, RNASEH2B, RPL3P4, MT1F, RHOT1, CYP2E1, HSP90B1, PGM1, BCKDHA, ZNF804A, IGKV2-24, EIF2S3, ASGR1, CIDEB

Study: GSE128429
